# AA-56-QO38_1uM

Organism: Homo sapiens
Source: Harmonizome dataset NIBR DRUG-seq U2OS MoA Box Gene Expression Profiles
Set type: drug perturbation
Association: gene-drug perturbation associations by differential expression of gene following drug perturbation
Measurement: gene expression by RNA-seq

Dose=1uM, (2-(2',6'-Dimethoxy)phenoxyethylamino)methylbenzo-1,4-dioxane, alpha1-Adrenoceptor Antagonists targeting ADRA1B (Novartis, 5685)

Increased expression (16):
- GAPDH (glyceraldehyde-3-phosphate dehydrogenase)
- RPL35 (ribosomal protein L35)
- CST3 (cystatin C)
- CSNK2B (casein kinase 2 beta)
- APRT (adenine phosphoribosyltransferase)
- FAU (FAU ubiquitin like and ribosomal protein S30 fusion)
- ATP6V0B (ATPase H+ transporting V0 subunit b)
- RPS15 (ribosomal protein S15)
- CRYAB (crystallin alpha B)
- ANO9 (anoctamin 9)
- RPL28 (ribosomal protein L28)
- ROMO1 (reactive oxygen species modulator 1)
- C19orf33 (chromosome 19 open reading frame 33)
- RPLP2 (ribosomal protein lateral stalk subunit P2)
- MYL1 (myosin light chain 1)
- RPS9 (ribosomal protein S9)

Decreased expression (4):
TMED9 EIF3B SEPTIN2 UBE2O

Link: https://pubchem.ncbi.nlm.nih.gov/compound/5685
